# CPC001 HCC515 24H-olvanil-10.0

Organism: Homo sapiens
Source: Enrichr library LINCS L1000 Chem Pert
Set type: genes differentially expressed after treatment with a drug or compound
Resource: https://clue.io/

Up-regulated or higher (139):
ABCB6 ABR ACD AKR1A1 AMPH AOX1 APMAP ARHGEF4 ATN1 BMP3 BRD3OS CAPRIN1 CAST CCDC30 CCND2 CD44 CDC14B CDH3 CDK7 CDKN1B COPS7B COPS8 CPNE6 CPOX CTSE
DNMT1 DTNA EI24 ENPP1 EPHX2 ETV2 FAM234B FGFR4 FSD1 GABRR2 GJB3 GMFB GOLT1B GTPBP8 HAVCR1 HLA-DRA HSPA13 HSPG2 HUNK HUS1 IER3 IGHM IGHMBP2 IMPG1 INO80B
IQSEC3 ITGA2B ITGB1BP1 ITGB3 ITPR1 JAG2 KBTBD11 KCNJ5 KCNK7 KRT18 KRT19P2 KRT5 LAMP2 LGALS8 LGI2 LGR4 LMO4 LOX MARS1 MEAK7 MLEC MOG MPZL1 MSX1 MTMR4
NEUROD6 NFE2L1 NFKBIB NPBWR2 NPR1 NPR2 NPRL3 NRIP3 NRXN2 OR10J1 OSBPL7 P2RX1 P2RY13 P2RY2 PCSK2 PDGFRL PGGT1B PLPBP PRPF18 PRR16 PTBP2 PTPRF RBKS RELB RENBP
RNF19B RPAIN RTN3 SASH3 SEC63 SFRP1 SMPD1 SNX11 SOS2 STK38 SUB1 SYT11 TAFAZZIN TAPBPL TBC1D1 TBC1D15 TBX10 TCP11L1 TIMP3 TM4SF1 TM6SF1 TMEM161A TMEM230 TMPRSS3 TNFRSF9
TOMM34 TPI1 VAMP4 WNT6 WSB1 XPNPEP1 YME1L1 ZNF10 ZNF33B ZNF783 ZNF79 ZNHIT2 ZNHIT3 ZNHIT6

Down-regulated or lower (66):
- BEND5 (BEN domain containing 5)
- DLEC1 (DLEC1 cilia and flagella associated protein)
- CENPS (centromere protein S)
- APBA1 (amyloid beta precursor protein binding family A member 1)
- AP1M2 (adaptor related protein complex 1 subunit mu 2)
- SGCB (sarcoglycan beta)
- HEBP1 (heme binding protein 1)
- BTN2A3P (butyrophilin subfamily 2 member A3, pseudogene)
- KDELR2 (KDEL endoplasmic reticulum protein retention receptor 2)
- FAM215A (family with sequence similarity 215 member A)
- ADAMTS7 (ADAM metallopeptidase with thrombospondin type 1 motif 7)
- ADA (adenosine deaminase)
- NXT1 (nuclear transport factor 2 like export factor 1)
- PGRMC1 (progesterone receptor membrane component 1)
- UTP25 (UTP25 small subunit processome component)
- CCNF (cyclin F)
- PAPPA2 (pappalysin 2)
- ATP6V1F (ATPase H+ transporting V1 subunit F)
- CA14 (carbonic anhydrase 14)
- CEBPE (CCAAT enhancer binding protein epsilon)
- ABHD5 (abhydrolase domain containing 5, lysophosphatidic acid acyltransferase)
- ZNF287 (zinc finger protein 287)
- AKR1C1 (aldo-keto reductase family 1 member C1)
- ATP6V1D (ATPase H+ transporting V1 subunit D)
- HSD17B12 (hydroxysteroid 17-beta dehydrogenase 12)
- BCLAF1 (BCL2 associated transcription factor 1)
- CNPY2 (canopy FGF signaling regulator 2)
- IGFBP2 (insulin like growth factor binding protein 2)
- GOLGB1 (golgin B1)
- CASP10 (caspase 10)
- ARHGAP35 (Rho GTPase activating protein 35)
- B4GALT7 (beta-1,4-galactosyltransferase 7)
- C10orf95 (chromosome 10 open reading frame 95)
- DEPDC1 (DEP domain containing 1)
- DPYD (dihydropyrimidine dehydrogenase)
- ZNF91 (zinc finger protein 91)
- LST1 (leukocyte specific transcript 1)
- EMC7 (ER membrane protein complex subunit 7)
- ACACB (acetyl-CoA carboxylase beta)
- ARPC2 (actin related protein 2/3 complex subunit 2)
- ATXN7L1 (ataxin 7 like 1)
- SMC4 (structural maintenance of chromosomes 4)
- EN1 (engrailed homeobox 1)
- BAD (BCL2 associated agonist of cell death)
- HLF (HLF transcription factor, PAR bZIP family member)
- CNPPD1 (cyclin Pas1/PHO80 domain containing 1)
- ATF4 (activating transcription factor 4)
- NR5A2 (nuclear receptor subfamily 5 group A member 2)
- ADAM28 (ADAM metallopeptidase domain 28)
- EBAG9 (estrogen receptor binding site associated antigen 9)
- ALDH6A1 (aldehyde dehydrogenase 6 family member A1)
- BCAT1 (branched chain amino acid transaminase 1)
- ESRRA (estrogen related receptor alpha)
- F11R (F11 receptor)
- GAS2 (growth arrest specific 2)
- BABAM2 (BRISC and BRCA1 A complex member 2)
- SLC35F6 (solute carrier family 35 member F6)
- CLDN7 (claudin 7)
- FZD1 (frizzled class receptor 1)
- CHMP1B (charged multivesicular body protein 1B)
- CD86 (CD86 molecule)
- DICER1 (dicer 1, ribonuclease III)
- ASCL3 (achaete-scute family bHLH transcription factor 3)
- GPRASP3 (G protein-coupled receptor associated sorting protein family member 3)
- CADM4 (cell adhesion molecule 4)
- PPIG (peptidylprolyl isomerase G)
